# Fedratinib (hydrochloride hydrate)_RPMI-7951

Organism: Homo sapiens
Source: Harmonizome dataset Tahoe Therapeutics Tahoe 100M Perturbation Atlas
Set type: drug perturbation
Association: gene-drug perturbation associations by differential expression of gene following drug perturbation
Measurement: gene expression by RNA-seq

Fedratinib (hydrochloride hydrate) perturbation in RPMI-7951 cell line (Tahoe Therapeutics)

Increased expression (100):
VIM, GAPDH, STC1, PGK1, MT2A, GOLGA4, HSP90AB1, ZNF292, PABPC1, POTEF, CTNNB1, ITGB1, LDHA, KMT2E, DSCAM, RBPJ, PKM, UBA6, MYH9, UBR5, NDRG1, SDC4, ESYT2, HIF1A, SMC4,
XPO1, TOP2A, P4HA1, OGA, HSP90B1, RBM39, ANLN, PTPN14, ENO1, CD109, RNMT, SNAP25, KDM2A, HMGB2, TPM3, CENPF, FXR1, RTN4, TPX2, AKAP9, FAM162A, SRP54, EEF2, SETD5, MSN,
TMF1, SEPTIN7, PCBP2, COPA, ADAM17, NUP58, YWHAZ, RPS6, DSTN, ERO1A, HELZ, GARS1, LOC112694756, RLF, FAM13A, SERPINE1, P4HB, MAP2K1, TFG, INSIG2, VEGFA, GBE1, RB1CC1, PUM2, RNF24,
BRWD3, SF3B1, FKBP1A, RAB6A, CALU, PTMA, CSDE1, NOP58, NPM1, LUC7L3, OGT, GFPT1, SUCO, SPAG9, PPP2R2A, ITCH, USP37, CALR, TBL1XR1, ARRDC3, WAC, ZNF148, CCNL1, MKI67, LCORL

Decreased expression (100):
CDH13 TIMP3 PSD3 COL1A1 FRMD4A HLA-B PARP14 NAV1 ITPR1 SP100 EXT1 AGAP1 GLIS3 LOXL2 TMEM178B ABL2 PALM2AKAP2 COL1A2 INHBA IQCJ-SCHIP1 MAGI2 ZC3HAV1 KCNMA1 COL6A2 PTPRG
EML5 APCDD1L TGFBI HDAC9 COL5A1 IGFBP3 RALY IFIH1 CADM1 IFI6 PCBP3 TENT5A STAT1 CXCL8 IER3 EGFR RAI14 HPCAL1 ZBTB38 PITPNC1 TNNC1 PLSCR1 RIGI XAF1 FHIT
TNS3 IL1B UBE2E2 HLA-A ZSWIM6 MTSS1 HLA-C HMGA2 EGR1 LPP BRIP1 DST ZEB1 AKAP12 ADAM12 SEMA5A INTS6 SAMD9 ATXN1 SLC24A3 LRMDA EIF4G3 HLA-E JARID2 ASAP1
COL5A3 TPT1 COL4A2 ARL4C RSAD2 CCDC138 RNF213 COLEC10 MMP12 LHFPL2 FBN1 TFPI2 ASPH CEMIP ERRFI1 SYNDIG1 IFI16 NABP1 IGFBP5 SLIT2 VCL ZNFX1 MAML3 IFIT3 SH3RF3
